# CRCGN015_MCF10A_48H:P10

Organism: Homo sapiens
Source: Harmonizome dataset Carcinogenome Chemical Perturbation Carcinogenicity Signatures
Set type: small molecule perturbation
Association: gene-small molecule perturbation associations by differential expression of gene following small molecule perturbation
Measurement: gene expression by L1000 assay

megestrol 99.64 um perturbation at 48 h in MCF10A (Carcinogenome)

Increased expression (6):
- VAV3 (vav guanine nucleotide exchange factor 3)
- ABCF3 (ATP binding cassette subfamily F member 3)
- MOK (MOK protein kinase)
- IL4R (interleukin 4 receptor)
- TLCD3A (TLC domain containing 3A)
- FNDC3B (fibronectin type III domain containing 3B)

Decreased expression (17):
- CYCS (cytochrome c, somatic)
- SLC25A46 (solute carrier family 25 member 46)
- POLR2I (RNA polymerase II subunit I)
- NUP85 (nucleoporin 85)
- CREG1 (cellular repressor of E1A stimulated genes 1)
- TCEAL4 (transcription elongation factor A like 4)
- RGS2 (regulator of G protein signaling 2)
- COX6A1 (cytochrome c oxidase subunit 6A1)
- MRPS7 (mitochondrial ribosomal protein S7)
- NT5C (5', 3'-nucleotidase, cytosolic)
- ATP5MC3 (ATP synthase membrane subunit c locus 3)
- PLK2 (polo like kinase 2)
- SUMO4 (small ubiquitin like modifier 4)
- TMEM147 (transmembrane protein 147)
- ZNF394 (zinc finger protein 394)
- OGDHL (oxoglutarate dehydrogenase L)
- EMD (emerin)
